LJP005 HS578T 24H-radicicol-0.37
Homo sapiens, Enrichr library LINCS L1000 Chem Pert

Set type: genes differentially expressed after treatment with a drug or compound
Resource: https://clue.io/

Up-regulated or higher (49):
ALCAM TNFAIP3 PFKP KRT13 SPRR3 KDM5D SORL1 CRYAB KCTD5 SLC1A1 AQP3 NRP1 CXCL8 TCP1 KRT17 LTF STC1 NNMT GADD45B SLC2A3 HES1 LIMCH1 CRISP3 PDE4DIP NDRG1
QKI SPP1 OLR1 HSPH1 KRT18 PODXL DUSP6 EPHA3 KCNJ15 CRIM1 DDX3Y SLC4A4 TM4SF1 OBSL1 TCIM TLCD3A TACSTD2 EIF1AY MBNL2 PLAAT4 KRT4 BIRC2 TLR4 SLC16A3

Down-regulated or lower (40):
CEP15, CD38, C1R, FAM3C, OPN3, ENPP1, AKR1C1, HLA-DQB1, HLA-DQA1, CD58, LGALS3, NR2F6, CEACAM5, ADH1B, KCNMA1, PTGER3, ARL4C, SERPINB5, IGF1, ALDH1A1, SYT1, NPTX1, NQO1, AREG, GGH,
AKR1C3, ETV1, TFPI2, EPHB2, CLCA1, LMO3, TWIST1, EPS8, PLS3, PRSS3, ENPP2, IGFBP5, AKR1C2, ID1, PLS1
